Organism: Homo sapiens
Source: Harmonizome dataset Tahoe Therapeutics Tahoe 100M Perturbation Atlas
Set type: drug perturbation
Association: gene-drug perturbation associations by differential expression of gene following drug perturbation
Measurement: gene expression by RNA-seq

Increased expression (100):
- NAMPT (nicotinamide phosphoribosyltransferase)
- EFNA5 (ephrin A5)
- ASPH (aspartate beta-hydroxylase)
- CDH11 (cadherin 11)
- HSP90B1 (heat shock protein 90 beta family member 1)
- PTMA (prothymosin alpha)
- EPB41L3 (erythrocyte membrane protein band 4.1 like 3)
- TRIO (trio Rho guanine nucleotide exchange factor)
- TXNRD1 (thioredoxin reductase 1)
- GBE1 (1,4-alpha-glucan branching enzyme 1)
- NPM1 (nucleophosmin 1)
- OGA (O-GlcNAcase)
- HSPA5 (heat shock protein family A (Hsp70) member 5)
- ELL2 (elongation factor for RNA polymerase II 2)
- RASSF8 (Ras association domain family member 8)
- MDM2 (MDM2 proto-oncogene)
- GRAMD1B (GRAM domain containing 1B)
- CXCL8 (C-X-C motif chemokine ligand 8)
- FAM13A (family with sequence similarity 13 member A)
- NEK7 (NIMA related kinase 7)
- TM4SF1 (transmembrane 4 L six family member 1)
- HNRNPU (heterogeneous nuclear ribonucleoprotein U)
- LIMCH1 (LIM and calponin homology domains 1)
- RBM39 (RNA binding motif protein 39)
- SPAG9 (sperm associated antigen 9)
- CENPF (centromere protein F)
- TFPI2 (tissue factor pathway inhibitor 2)
- KMT2E (lysine methyltransferase 2E (inactive))
- RTN4 (reticulon 4)
- ESYT2 (extended synaptotagmin 2)
- MFF (mitochondrial fission factor)
- GDA (guanine deaminase)
- P4HA1 (prolyl 4-hydroxylase subunit alpha 1)
- AGFG1 (ArfGAP with FG repeats 1)
- MGAT5 (alpha-1,6-mannosylglycoprotein 6-beta-N-acetylglucosaminyltransferase)
- BZW1 (basic leucine zipper and W2 domains 1)
- HSP90AB1 (heat shock protein 90 alpha family class B member 1)
- NRCAM (neuronal cell adhesion molecule)
- EEF1A1 (eukaryotic translation elongation factor 1 alpha 1)
- GOLGA4 (golgin A4)
- KMT2C (lysine methyltransferase 2C)
- TAF15 (TATA-box binding protein associated factor 15)
- TMX4 (thioredoxin related transmembrane protein 4)
- PJA2 (praja ring finger ubiquitin ligase 2)
- RPS6 (ribosomal protein S6)
- NUCKS1 (nuclear casein kinase and cyclin dependent kinase substrate 1)
- ASH1L (ASH1 like histone lysine methyltransferase)
- SPTBN1 (spectrin beta, non-erythrocytic 1)
- ZNF292 (zinc finger protein 292)
- EZR (ezrin)
- PRRC2C (proline rich coiled-coil 2C)
- SOD2 (superoxide dismutase 2)
- FNDC3B (fibronectin type III domain containing 3B)
- PGK1 (phosphoglycerate kinase 1)
- ITPRID2 (ITPR interacting domain containing 2)
- PTK2 (protein tyrosine kinase 2)
- BRWD3 (bromodomain and WD repeat domain containing 3)
- PTGR1 (prostaglandin reductase 1)
- MXI1 (MAX interactor 1, dimerization protein)
- TNIP1 (TNFAIP3 interacting protein 1)
- DDX3Y (DEAD-box helicase 3 Y-linked)
- ANXA1 (annexin A1)
- NAP1L1 (nucleosome assembly protein 1 like 1)
- CANX (calnexin)
- BIRC6 (baculoviral IAP repeat containing 6)
- HNRNPA2B1 (heterogeneous nuclear ribonucleoprotein A2/B1)
- YWHAE (tyrosine 3-monooxygenase/tryptophan 5-monooxygenase activation protein epsilon)
- PUM2 (pumilio RNA binding family member 2)
- KDM3A (lysine demethylase 3A)
- EIF3A (eukaryotic translation initiation factor 3 subunit A)
- CRIM1 (cysteine rich transmembrane BMP regulator 1)
- LUC7L3 (LUC7 like 3 pre-mRNA splicing factor)
- TNPO1 (transportin 1)
- RAI1 (retinoic acid induced 1)
- KTN1 (kinectin 1)
- MKI67 (marker of proliferation Ki-67)
- INHBA (inhibin subunit beta A)
- SUCO (SUN domain containing ossification factor)
- AVL9 (AVL9 cell migration associated)
- CTSL (cathepsin L)
- SEPTIN10 (septin 10)
- HSPD1 (heat shock protein family D (Hsp60) member 1)
- ARRDC3 (arrestin domain containing 3)
- MATR3 (matrin 3)
- XPO1 (exportin 1)
- FLNB (filamin B)
- PPFIBP1 (PPFIB scaffold protein 1)
- TOP2A (DNA topoisomerase II alpha)
- B2M (beta-2-microglobulin)
- BTAF1 (B-TFIID TATA-box binding protein associated factor 1)
- ERRFI1 (ERBB receptor feedback inhibitor 1)
- CTSC (cathepsin C)
- SERPINB2 (serpin family B member 2)
- PNISR (PNN interacting serine and arginine rich protein)
- ADAMTS6 (ADAM metallopeptidase with thrombospondin type 1 motif 6)
- AP3B1 (adaptor related protein complex 3 subunit beta 1)
- TPR (translocated promoter region, nuclear basket protein)
- EGLN1 (egl-9 family hypoxia inducible factor 1)
- NIPBL (NIPBL cohesin loading factor)
- BNIP3 (BCL2 interacting protein 3)

Decreased expression (100):
- CD55 (CD55 molecule (Cromer blood group))
- GAPDH (glyceraldehyde-3-phosphate dehydrogenase)
- PDE3A (phosphodiesterase 3A)
- FN1 (fibronectin 1)
- CDH13 (cadherin 13)
- SMOC1 (SPARC related modular calcium binding 1)
- DPP10 (dipeptidyl peptidase like 10)
- ADGRD1 (adhesion G protein-coupled receptor D1)
- FTH1 (ferritin heavy chain 1)
- VCL (vinculin)
- LAMA5 (laminin subunit alpha 5)
- FTL (ferritin light chain)
- PDLIM5 (PDZ and LIM domain 5)
- PM20D1 (peptidase M20 domain containing 1)
- P3H2 (prolyl 3-hydroxylase 2)
- PRKN (parkin RBR E3 ubiquitin protein ligase)
- PHLDA1 (pleckstrin homology like domain family A member 1)
- POTEF (POTE ankyrin domain family member F)
- EEF2 (eukaryotic translation elongation factor 2)
- CTIF (cap binding complex dependent translation initiation factor)
- SMAD2 (SMAD family member 2)
- LSAMP (limbic system associated membrane protein)
- EGR1 (early growth response 1)
- PDE10A (phosphodiesterase 10A)
- PITPNC1 (phosphatidylinositol transfer protein cytoplasmic 1)
- RAD51B (RAD51 paralog B)
- MAP7 (microtubule associated protein 7)
- FLNA (filamin A)
- INTS6 (integrator complex subunit 6)
- NR4A1 (nuclear receptor subfamily 4 group A member 1)
- NCOR2 (nuclear receptor corepressor 2)
- AUTS2 (activator of transcription and developmental regulator AUTS2)
- CHL1 (cell adhesion molecule L1 like)
- COL5A2 (collagen type V alpha 2 chain)
- RHOB (ras homolog family member B)
- ITPK1 (inositol-tetrakisphosphate 1-kinase)
- EXT1 (exostosin glycosyltransferase 1)
- ZSWIM6 (zinc finger SWIM-type containing 6)
- MAML3 (mastermind like transcriptional coactivator 3)
- HERC4 (HECT and RLD domain containing E3 ubiquitin protein ligase 4)
- FOXK1 (forkhead box K1)
- KRT19 (keratin 19)
- EPHA4 (EPH receptor A4)
- SHC1 (SHC adaptor protein 1)
- SRGAP1 (SLIT-ROBO Rho GTPase activating protein 1)
- RPS24 (ribosomal protein S24)
- WARS1 (tryptophanyl-tRNA synthetase 1)
- ATP1B3 (ATPase Na+/K+ transporting subunit beta 3)
- IMMP2L (inner mitochondrial membrane peptidase subunit 2)
- LOC112694756 (uncharaterized LOC112694756)
- PSD3 (pleckstrin and Sec7 domain containing 3)
- RACK1 (receptor for activated C kinase 1)
- ACTG1 (actin gamma 1)
- SLC38A2 (solute carrier family 38 member 2)
- ZMIZ1 (zinc finger MIZ-type containing 1)
- NTN4 (netrin 4)
- RPL31 (ribosomal protein L31)
- OGDH (oxoglutarate dehydrogenase)
- RPS23 (ribosomal protein S23)
- SLCO4A1 (solute carrier organic anion transporter family member 4A1)
- TMEM144 (transmembrane protein 144)
- NPAS2 (neuronal PAS domain protein 2)
- THSD4 (thrombospondin type 1 domain containing 4)
- EPC2 (enhancer of polycomb 2)
- PHLDB2 (pleckstrin homology like domain family B member 2)
- HDAC4 (histone deacetylase 4)
- SQSTM1 (sequestosome 1)
- GNB1 (G protein subunit beta 1)
- FNDC3A (fibronectin type III domain containing 3A)
- PCDH9 (protocadherin 9)
- CADM2 (cell adhesion molecule 2)
- UBA1 (ubiquitin like modifier activating enzyme 1)
- TTC28 (tetratricopeptide repeat domain 28)
- NR4A3 (nuclear receptor subfamily 4 group A member 3)
- ZNF644 (zinc finger protein 644)
- CITED2 (Cbp/p300 interacting transactivator with ED-rich tail 2)
- PTPRM (protein tyrosine phosphatase receptor type M)
- SOX9 (SRY-box transcription factor 9)
- ADARB2 (adenosine deaminase RNA specific B2 (inactive))
- RPS3 (ribosomal protein S3)
- AGTPBP1 (ATP/GTP binding carboxypeptidase 1)
- SHANK2 (SH3 and multiple ankyrin repeat domains 2)
- SLCO1C1 (solute carrier organic anion transporter family member 1C1)
- NRXN3 (neurexin 3)
- S100A11 (S100 calcium binding protein A11)
- EGFR (epidermal growth factor receptor)
- ANTXR1 (ANTXR cell adhesion molecule 1)
- HNRNPC (heterogeneous nuclear ribonucleoprotein C)
- IGFBP3 (insulin like growth factor binding protein 3)
- AEBP2 (AE binding protein 2)
- IRS2 (insulin receptor substrate 2)
- MEF2D (myocyte enhancer factor 2D)
- SVIL (supervillin)
- PLCB1 (phospholipase C beta 1)
- PFN1 (profilin 1)
- RAB7A (RAB7A, member RAS oncogene family)
- TBCA (tubulin folding cofactor A)
- RHOA (ras homolog family member A)
- DOCK5 (dedicator of cytokinesis 5)
- ATP2B1 (ATPase plasma membrane Ca2+ transporting 1)

Gene list: olaparib_NCI-H460
olaparib perturbation in NCI-H460 cell line (Tahoe Therapeutics)
